Organism: Homo sapiens
Source: Enrichr library LINCS L1000 Chem Pert
Set type: genes differentially expressed after treatment with a drug or compound
Resource: https://clue.io/

Up-regulated or higher (42):
- CLCN7 (Cl-/H+ antiporter 7)
- NAXD (NAD(P)HX dehydratase)
- NOTCH1 (notch receptor 1)
- COX5A (cytochrome c oxidase subunit 5A)
- CACYBP (calcyclin binding protein)
- ASGR2 (asialoglycoprotein receptor 2)
- RREB1 (ras responsive element binding protein 1)
- CLPX (caseinolytic mitochondrial matrix peptidase chaperone subunit X)
- EP400 (E1A binding protein p400)
- DLGAP1 (DLG associated protein 1)
- EMC8 (ER membrane protein complex subunit 8)
- NOLC1 (nucleolar and coiled-body phosphoprotein 1)
- GMNN (geminin DNA replication inhibitor)
- SLC26A1 (solute carrier family 26 member 1)
- DSG2 (desmoglein 2)
- OPRM1 (opioid receptor mu 1)
- DENR (density regulated re-initiation and release factor)
- ASPH (aspartate beta-hydroxylase)
- PSD4 (pleckstrin and Sec7 domain containing 4)
- NUP93 (nucleoporin 93)
- GLO1 (glyoxalase I)
- HBB (hemoglobin subunit beta)
- BRCA2 (BRCA2 DNA repair associated)
- RTN3 (reticulon 3)
- PTMA (prothymosin alpha)
- TDRD3 (tudor domain containing 3)
- TMT1A (thiol methyltransferase 1A)
- DLGAP4 (DLG associated protein 4)
- CA12 (carbonic anhydrase 12)
- NHLRC2 (NHL repeat containing 2)
- CBFA2T2 (CBFA2/RUNX1 partner transcriptional co-repressor 2)
- EIF5A (eukaryotic translation initiation factor 5A)
- RBM6 (RNA binding motif protein 6)
- CR2 (complement C3d receptor 2)
- OR10J1 (olfactory receptor family 10 subfamily J member 1)
- LAMB4 (laminin subunit beta 4)
- KAZN (kazrin, periplakin interacting protein)
- ARHGAP33 (Rho GTPase activating protein 33)
- PRKCI (protein kinase C iota)
- BATF (basic leucine zipper ATF-like transcription factor)
- GYG2 (glycogenin 2)
- APOC4 (apolipoprotein C4)

Down-regulated or lower (36):
- AAK1 (AP2 associated kinase 1)
- ACKR1 (atypical chemokine receptor 1 (Duffy blood group))
- ADCYAP1 (adenylate cyclase activating polypeptide 1)
- ALOX5 (arachidonate 5-lipoxygenase)
- AP1S1 (adaptor related protein complex 1 subunit sigma 1)
- AP3S2 (adaptor related protein complex 3 subunit sigma 2)
- ARHGAP35 (Rho GTPase activating protein 35)
- ARID1A (AT-rich interaction domain 1A)
- ASMT (acetylserotonin O-methyltransferase)
- BMP2 (bone morphogenetic protein 2)
- BNC2 (basonuclin zinc finger protein 2)
- CCL27 (C-C motif chemokine ligand 27)
- CCL4 (C-C motif chemokine ligand 4)
- CCND2 (cyclin D2)
- CEP104 (centrosomal protein 104)
- CXCL9 (C-X-C motif chemokine ligand 9)
- CYP51A1 (cytochrome P450 family 51 subfamily A member 1)
- DMWD (DM1 locus, WD repeat containing)
- DPM2 (dolichyl-phosphate mannosyltransferase subunit 2, regulatory)
- DYNLL1 (dynein light chain LC8-type 1)
- EPOR (erythropoietin receptor)
- GATA3 (GATA binding protein 3)
- GM2A (ganglioside GM2 activator)
- GP9 (glycoprotein IX platelet)
- H2BC8 (H2B clustered histone 8)
- IGHM (immunoglobulin heavy constant mu)
- INO80B (INO80 complex subunit B)
- LEPR (leptin receptor)
- MRPS2 (mitochondrial ribosomal protein S2)
- MSX1 (msh homeobox 1)
- PAX8 (paired box 8)
- PPP2R5D (protein phosphatase 2 regulatory subunit B'delta)
- RFC5 (replication factor C subunit 5)
- WASHC3 (WASH complex subunit 3)
- ZSCAN5A (zinc finger and SCAN domain containing 5A)
- ZSWIM1 (zinc finger SWIM-type containing 1)

Gene list: CPC005 A375 24H-gr 103691-10.0
